Gene list: Vitamin K4_NCI-H661
Species: Homo sapiens
Database: Harmonizome dataset Tahoe Therapeutics Tahoe 100M Perturbation Atlas
Description: Vitamin K4 perturbation in NCI-H661 cell line (Tahoe Therapeutics)
Set type: drug perturbation
Association: gene-drug perturbation associations by differential expression of gene following drug perturbation
Measurement: gene expression by RNA-seq

Increased expression (100):
HNRNPU JMJD1C CENPF PABPC1 HNRNPA2B1 TOP2A NPM1 YES1 ADAM9 ZNF292 HSPD1 SUPT5H MKI67 NEK7 RTN4 PEG10 WDR43 UACA PUM1 SYNCRIP MKLN1 CCNL1 NFKBIA SERBP1 DNAJC5
RYBP RHEB AKAP9 ANKRD11 SF3B1 SIK3 NCOR1 NOP58 YWHAE XPR1 IPO7 CENPE ARIH1 EIF3E SLC16A1 MSL2 RBM39 TPX2 EZH2 RPL4 PRRC2C HYCC1 MAML2 HDAC9 RACGAP1
USP3 DCAF7 CALM2 BRAF SESN1 TPR VAPA REV3L FAM168A KIF4A HNRNPH3 EIF4G1 LRMDA EIF4A1 MAPRE1 ASCC3 SFPQ ZNF644 GOLGB1 PDS5B CHD7 TRA2A NUDT3 YWHAZ CDK6
VEGFA CNN3 PRP4K MBIP FIGN RBM27 KMT2C PSME4 PHF3 CELF2 DHX9 DEK PRKDC RNASE3 PALS1 RBM25 ANKRD12 AFDN BAZ1B MB21D2 MTMR3 FAM133B SET TSC22D2 TPM3

Decreased expression (100):
COL11A1, CADM2, ERBB4, CDH6, GAPDH, IMMP2L, TMSB10, CDH10, RAD51B, GPC3, HCN1, VIM, LRRC4C, CALR, ADGRL2, TTC28, SPAG9, WSB1, PARD3B, P4HA1, CTNNA3, H1-0, MARCKS, B2M, COL3A1,
PTMA, STRN3, GALNTL6, SAMD4A, CTNNA2, NPAS3, TRIO, ENO1, COL1A2, MAP4, PCDH9, FNDC3B, ZC3HAV1, HSPA5, LYST, RPS8, KCTD16, NRG1, RIGI, PCLO, ADGRV1, RPS6, NF1, RPS3, THOC2,
ATXN1, TMSB4X, MDK, GOLGA4, TMTC2, LAMC1, RPS16, PHIP, NCOA2, HSP90AA1, HS3ST5, PDIA3, ZMYM2, FTL, PGK1, RASAL2, NDRG1, SLC38A1, ZFP36L1, STAG2, BNIP3, MED13L, SCD, FTH1, CABLES1,
RPL37, CD55, RPL28, FNDC3A, AKT3, WNK1, MEIS2, MPG, SLC2A3, USP34, MED12L, IRF2BP2, COLGALT2, UTRN, PRR16, RPL12, RPLP1, TNRC6B, HS6ST2, LDHA, CITED2, RBMS3, PLPP1, PPDPF, ERC2
